Gene list: BRD-K73395020_-666_MCF7_6.0_h_10.0_um
Species: Homo sapiens
Database: Harmonizome dataset LINCS L1000 CMAP Signatures of Differentially Expressed Genes for Small Molecules
Set type: small molecule perturbation
Association: gene-small molecule associations by differential expression of gene following small molecule perturbation
Measurement: gene expression by L1000 assay

Increased expression (78):
PIR, CTH, TNFAIP8, HMOX1, IGHM, CLU, COXFA4L2, SLC7A11, P4HA2, INSIG2, GPI, SLC2A1, ENO2, TPGS2, PLOD2, CCNG2, SLC2A3, CDKN1A, PGM1, INSIG1, 1060P11.3, SLC39A8, CDKN1C, FAM162A, AMIGO2,
MAGEA6, VLDLR, VEGFA, CCNE2, PGK1, KDM3A, NARF, BNIP3, BHLHE40, DNAJB2, SPAG4, ANKZF1, ADM, TFF3, FECH, SLC16A3, STC1, HK2, BLVRB, MKNK2, TSPAN8, AK4, EGLN3, TFRC, SERPINA1,
TMEM47, SLC25A36, DDIT4, BNIP3L, SORBS1, CHAC1, PLOD1, MMP12, MT1X, PDK1, SATB1, SKAP2, HILPDA, MXI1, TLCD3A, SLC1A1, XK, SH3BP4, SYBU, SORD, SCD, GBE1, ALDOC, NDRG1, TMEM45A,
RNF167, P4HA1, PRDX2

Decreased expression (27):
- AURKA (aurora kinase A)
- CCNF (cyclin F)
- CDC25B (cell division cycle 25B)
- CDC42 (cell division cycle 42)
- CDCA4 (cell division cycle associated 4)
- CENPF (centromere protein F)
- CPB1 (carboxypeptidase B1)
- CRABP2 (cellular retinoic acid binding protein 2)
- CXCL14 (C-X-C motif chemokine ligand 14)
- CYP1B1 (cytochrome P450 family 1 subfamily B member 1)
- DKK1 (dickkopf Wnt signaling pathway inhibitor 1)
- EREG (epiregulin)
- ID1 (inhibitor of DNA binding 1)
- IFIT1 (interferon induced protein with tetratricopeptide repeats 1)
- INAVA (innate immunity activator)
- NR2F2 (nuclear receptor subfamily 2 group F member 2)
- NRIP1 (nuclear receptor interacting protein 1)
- NRP1 (neuropilin 1)
- PGGHG (protein-glucosylgalactosylhydroxylysine glucosidase)
- PLK1 (polo like kinase 1)
- PSRC1 (proline and serine rich coiled-coil 1)
- RPP38 (ribonuclease P/MRP subunit p38)
- TACC3 (transforming acidic coiled-coil containing protein 3)
- TFPI2 (tissue factor pathway inhibitor 2)
- TROAP (trophinin associated protein)
- UBE2C (ubiquitin conjugating enzyme E2 C)
- VTCN1 (V-set domain containing T cell activation inhibitor 1)
